Gene set: IKBKB knockdown 96h PC3
Species: Homo sapiens
Database: Enrichr library L1000 Kinase and GPCR Perturbations
Set type: genes differentially expressed after knockdown, knockout, mutation or overexpression of the named gene
Resource: https://clue.io/

Up-regulated or higher (300):
ACR, ACTR5, ACVR1B, ACVR2B, AGO2, AGTR2, ANGEL1, ANTXR1, AP3B2, ARID3A, ASCL3, ASIC1, ASIC4, ATP11A, ATP6V1D, AVP, BAIAP2L2, BPY2, BRD7P3, BRF1, BRF2, BRS3, BTNL2, BTNL3, C22orf46P,
CASP10, CASR, CAT, CBFA2T2, CBLB, CCL22, CCT8L2, CEACAM21, CEACAM3, CELF3, CENPO, CEP41, CHAT, CRYGA, CTCF, CTNNA3, CTRL, DCC, DCLK2, DDR1-DT, DIAPH2-AS1, DLGAP2, DLX4, DRD2, DTX3,
EDA, EMX1, EPB41L5, ERC2-IT1, EXD3, EXOC7, F10, FAM163A, FAM204A, FAM66D, FFAR3, FGFR4, FLJ11710, FLJ20712, FN3K, FOXD2, FOXE3, FOXL1, FOXN1, FOXN3-AS2, FSTL4, FZD9, G6PC2, GABRQ, GALR1,
GDF11, GGA3, GGTLC2, GIPR, GNAT1, GNAT2, GNB5, GNL3LP1, GNRH2, GPATCH4, GPER1, GPR31, GRIK5, GSTCD, GZMM, H2BC13, H3C8, HAND2, HCFC1, HCN4, HFE, HIF1AN, HNF4A, HPS1, HTR1D,
HTR4, HYDIN, ID2B, IFNW1, IL17A, IL1RAPL2, IL23A, IL3, INF2, INKA2, INO80D, INPP1, INPPL1, ITGB3, KCNA2, KCNAB3, KCNJ5, KCNMB2, KCNMB3, KCNQ3, KDM8, KEAP1, KIAA0408, KIAA1654, KIDINS220,
KIF3B, KIR2DL1, KIR2DL3, KIR2DL4, KIR2DS1, KIR2DS3, KIR2DS4, KIR3DL1, KIR3DL3, KIR3DS1, KMT2A, KSR1, L3MBTL1, LIM2, LIMK1, LINC01558, LINC02249, LOC100093698, LOC284244, LOC389906, LOC644450, LOC729164, LOC730227, LOC79015, LRCH1,
LRP6, MAML3, MAP1A, MAP3K11, MAU2, MGAT5, MIER2, MINK1, MKRN3, MMP16, MOGAT2, MOS, MTMR10, MTMR8, MUC3A, MYF5, MYT1, NCOA3, NCR2, NENF, NEUROD4, NIPAL3, NOS3, NOX3, NPFFR1,
NPHP1, NPR2, NR6A1, NUDT7, NXPH3, NYX, OPRM1, OR12D2, OR6A2, OR7A10, OR7C2, OR7E24, OTOF, P2RX6, P2RY4, PABPC1, PCDH11X, PCDHA2, PCDHA9, PCDHB1, PCNX2, PDE1B, PDE1C, PDE6A, PHF20L1,
PIK3R2, PKNOX2, PLAGL2, PLEKHG3, PMFBP1, PPARD, PPBPP2, PRDM11, PRDM16, PREX2, PRKN, PRKX, PRLH, PROZ, PSG1, PSG2, PSG3, PVT1, RAB40AL, RAB6B, RANBP3, RAP1GAP, RBM12B-AS1, RBM19, RCE1,
RGS6, RHPN1-AS1, RLBP1, RPL13P5, RPL29, RPL3, RPS13, RPS17, RPS3A, RPS6KA6, RRH, RSU1, RTEL1, RUNDC3A, RUNX1T1, SAA3P, SCAND2P, SCN10A, SCN7A, SERPINA3, SIGLEC7, SLC18A3, SLC19A4P, SLC25A6, SLC38A12,
SLC4A5, SLC6A2, SLC7A4, SLC9A7, SLCO5A1, SPATA6L, SPN, SPTBN5, SRC, SSX7, SYN3, TACR1, TAF7L, TAS2R10, TBC1D29P, TBX4, TBX5, TCF20, TCP10L, TCP10L3, TEX13B, TMEM143, TMEM94, TNFSF12, TNPO2,
TNR, TOP3A, TPT1, TRHR, TRPC7, TRPM8, TSHZ2, TTC22, TUBA1A, UNC93A, VENTXP1, WNT1, XYLB, YY2, ZFAND3, ZFP64, ZNF154, ZNF235, ZNF287, ZNF335, ZNF384, ZNF556, ZNF780B, ZSCAN32, ZSWIM1

Down-regulated or lower (300):
ABCB11, ABCC9, ACAT2, ADAMTS20, ADAMTS8, ADCY10, ADGRV1, AGBL3, AKAP5, AMOT, ANKHD1, ANKRD7, AP4E1, AP4S1, ARFGEF1, ARHGAP28, ARHGAP5, ARK2N, ATG3, BLZF1, BMP8A, BORA, BPESC1, BTC, BTF3,
CABYR, CACFD1, CBR3, CCAR2, CCDC57, CCR8, CD2BP2, CD84, CDC20, CDH8, CDR1, CDY1, CGGBP1, CHD1L, CHEK2, CLEC1B, CNOT4, CNOT9, CNTN5, CPSF6, CRK, CROCC, CUL3, CYCS, CYLC1,
DCAF8, DCAKD, DCUN1D4, DDX4, DHRS7, DHX15, DHX58, DMC1, DTWD1, EBNA1BP2, EFCAB14, EIF2B3, ELAC1, ELOA2, ELOVL6, EPB41L4A, EPB41L4A-DT, ERAP1, ETF1, EWSR1, EXO5, FAM13C, FBXL8, FBXO28, FBXW10B,
FCGR1A, FDPS, FGF6, G3BP1, GAD2, GGCX, GJA8, GNG13, GNRHR, GPR63, GRIK1, GRM1, GTPBP10, GUCY2F, H1-1, H2AC15, H4C13, HAT1, HCG26, HDAC3, HEXA-AS1, HIPK3, HIRIP3, HNRNPA3P1, HOXD12,
HS3ST3B1, HTR7, HTRA2, IKBKB, IKZF1, IMPG2, INTS11, IQCH, IQCK, IRF2BP1, ITGB1, KALRN, KARS1, KCMF1, KDM4D, KHDC4, KIAA0586, KIF22, KIF2C, KIR3DX1, KIT, KLF8, KLHDC2, KRT19, KRT8P12,
KRTAP4-7, KRTAP5-9, KRTAP9-9, LATS1, LINC00837, LOC100127886, LOC100130741, LOC100131298, LOC100506935, LOC100507164, LY6G6E, MAPK1, MAPK4, MATR3, MLST8, MON1B, MORC1, MPL, MRPL19, MRPS14, MRPS16, MSH3, MSH4, MTMR3, MTNR1A,
MYCBP, MYO19, NABP1, NACA2, NDUFAF7, NF2, NFIX, NFKB2, NFKBIB, NFYC, NOL10, NOL12, NPHP4, NPY2R, NR2C1, NR2E3, NRDE2, NRF1, NXT1, OAZ3, OR1F2P, OR2W1, OR51E2, OSGIN2, PARPBP,
PCBP1, PCDHGB6, PDGFB, PDHX, PGK2, PGP, PHF7, PHLDB1, PHLPP2, PIDD1, PKD2L2, PKM, PLAA, PLCH1, PLSCR2, POLR1D, POLR2I, PPARG, PPIA, PPP2R5E, PPY, PRKAA1, PRPS1L1, PRR14L, PSG11,
PSORS1C1, PSPN, PTK2, PTPRJ, PTTG2, PURG, PWAR5, RAB40A, RAB40C, RAB9BP1, RAD21L1, RANGAP1, RASAL2, RASGRF1, RCAN3, RFWD3, RFX3, RHBDL1, RIF1, ROCK2, RPL13A, RPL18, RPL39, RPL39L, RPL7,
RPL7A, RPN1, RPP14, RPS15, RPS16, RPS3, RPS6, RSL24D1, SCN5A, SCNN1G, SENP3, SH3BP2, SHCBP1L, SIRT5, SLC16A8, SLC25A31, SLC4A7, SLC9A2, SMAD4, SMIM2, SMURF1, SNX16, SOS2, SPAG11A, SPATA31C2,
SPTB, STAM2, STUB1, STX2, SYCE1L, TAS2R13, TBX1, TBX2, TBX6, THOC5, TIGD6, TLE1, TMCO1, TMEM80, TMPRSS15, TNIP3, TNP2, TRIM14, TRIT1, TSN, TSPAN4, TSR3, TTC39A, TTC4, TUBA8,
UBE3A, UCHL5, UGDH, URB2, USH2A, USP49, WAC, WAPL, WNT8B, XIAP, YME1L1, YPEL1, ZCCHC4, ZFY, ZMYM6, ZNF132, ZNF157, ZNF174, ZNF208, ZNF440, ZNF586, ZNF614, ZNF749, ZPBP, ZW10
